Organism: Homo sapiens
Source: Harmonizome dataset LINCS L1000 CMAP CRISPR Knockout Consensus Signatures
Set type: gene perturbation
Association: gene-gene associations by differential expression of gene A following perturbation of gene B
Measurement: gene expression by L1000 assay

Increased expression (250):
ANXA1, MAL, ATF3, LY96, ANXA3, CSTA, CHAC1, ALCAM, S100A9, CA2, F2RL1, TNFSF10, ATP6V1D, S100A8, IFI27, RGCC, SELL, EVI2A, DEFB1, TGFBR2, ELL2, H2AC6, PI3, FABP5, GPRC5A,
S100P, AK4, CAV2, DAZAP2, CETN2, CEMIP, AKAP12, CD59, ID3, GYPC, PAK1, CPVL, S100A7, ARID4A, RMND1, SPRR3, HSPD1, PEA15, PMAIP1, CD48, ATG5, STOM, COMMD10, FZD6, B3GNT2,
DKK1, AREG, MRPS33, ACTA2, CFI, NCF2, CDH3, TSPAN1, RGS10, ADPRM, CXCL12, TMEM230, KLF4, FABP4, GNAI1, IL15, MED6, ME2, ARHGEF3, H2BC5, POPDC3, BBOX1, STON1, SLC1A1, EXOC5,
FGF13, NDUFB5, MYO1C, SELENOT, FOLR1, TPM4, TP53I3, ID4, SCEL, DNAJB9, TNFAIP3, YIPF5, CCNB1IP1, BCAT1, GNA13, RCAN1, EAPP, PNO1, GCH1, CTSS, SPRR1B, TRIM22, KRT81, PRKCQ, ACP1,
ISG20, PTHLH, FABP7, GASK1B, TM4SF1, IFI16, CAV1, SKAP2, SLC4A4, CORO1A, COPS7A, ANXA2P2, MCL1, KRT13, ARPC3, MNAT1, STEAP1, CLIC5, CGRRF1, TRAM1, RNASE6, PIGP, PLPBP, PPP2R3C, RSL1D1,
MYL9, LTF, PRKCD, EGR2, SH3YL1, STK17A, PADI2, CASP4, KPNA4, KLK10, CD86, HACD3, TIGAR, CAMK2N1, CLCA4, MDFIC, RHOB, EIF5, ABLIM1, AGPS, TSPAN6, SET, PRKCH, NMD3, FLRT3,
KCTD12, GATM, CYB5R4, CLEC2B, CAST, PLSCR1, UBE2L6, NIBAN1, CHMP2B, KRCC1, NRN1, TIMM9, EAF2, HIGD1A, RSL24D1, ITM2A, FAS, GIMAP6, NEDD9, ZNF277, AKR1B10, PPA1, MRPL18, CDKN1A, SLC15A2,
REEP5, IL18, RIPK2, DAXX, NRBF2, IFIT3, SRPRB, SLC31A2, IL6ST, MARCKS, PSAP, RMDN1, POLDIP2, ARHGAP15, C1QBP, BCL2A1, LAMP3, PSAT1, MRPL39, CLDN8, LGALS13, SLC35A5, TSPAN8, PDE4B, FYB1,
BIRC3, SNX7, AZIN1, YPEL5, CNIH1, TRIM16, HIKESHI, IGBP1, CDC42, APOL2, CALB1, IFIT1, AP1S2, MCTS1, SAMHD1, ASNSD1, ADIRF, ITGA6, MYO1B, RARRES1, SH3GLB1, SERPINB5, COX7A2L, RHCG, ZMAT3,
RPL26L1, DHRS9, CEL, KLK6, TNFRSF12A, ALDH1A3, ITGB6, ADH5, C1orf54, ARHGDIB, ETHE1, RIOX2, RDX, CLDND1, FNTA, FXYD3, GIMAP4, GAP43, LY6D, IFNGR1, POT1, ZFAND1, HSP90AA1, MRPL33, LCP1

Decreased expression (249):
SKIC2, STK26, MMP1, PRAME, MBOAT7, SLC26A2, TXLNA, UBR4, KANK2, ACADVL, NAV2, NFATC3, PGGHG, SNRNP70, EML3, STK25, GNA11, DNMT1, EMP3, MACF1, GNAS, SDC3, CPS1, SRRT, PLCB3,
TMEM158, TPSAB1, TRRAP, CROCCP2, LY6E, PIKFYVE, MLPH, SLC75A1, DEGS1, SIDT2, ADCY1, CCNF, LPCAT1, PSD3, DDAH1, FBN2, MAOA, ESR1, TBL1X, FARP1, ATP1B1, LTBP2, CDC20, ISYNA1, CTBP2,
SPRY2, LRBA, GUSB, SFTPA2, PILRB, LDOC1, DKFZP586I1420, FBLN2, COLEC12, SMARCA4, INPP5A, SLIT2, MOK, SLC29A1, PTCH1, DACH1, PTP4A3, RAMP1, MCM7, GGA1, ZZEF1, HERC1, LGR5, ZBTB20, NSD2,
CPSF1, LMNB2, BRD4, BAG6, NOTCH2, TGFB1I1, FZD2, INTS1, HNRNPM, CDC25B, HOXC10, CIT, SFTPB, APLP2, IGFBP1, SLC24A3, SLC20A1, COL3A1, RAPSN, FASN, TNNT1, RBM6, COL16A1, SNCA, WDR6,
EXPH5, SPON2, RGL2, GRAMD4, NOTCH2NLA, DGCR8, KCND3, RABEP2, PDZRN3, RRBP1, SPG7, SRC, RAB8A, GLA, PRC1, DYNLL1, LGALS1, DPY19L1, ARHGEF12, ANKRD11, ATG4B, MAEA, SRRM2, DVL1, PTP4A2,
SEC16A, EDNRA, ATP2A2, SNRNP200, LGR4, PNISR, MGAT4B, ADARB1, HDGF, ITGB5, DNM1, KEAP1, VIM, PCOLCE, FOXM1, SGSM2, CHD4, PFKM, PLXND1, PLEC, EIF3B, MELK, RPA1, REV3L, FUS,
NOTCH1, MAP7, ZCCHC14, ABHD2, HNRNPD, CUX1, SUGP2, ESPL1, AKT1, TSC2, MDC1, PLXNA1, VTCN1, CD320, PIK3R1, TACC3, GCN1, MCM3, ACTN4, ZC3H11A, IGSF3, CPM, CHERP, ELN, NCOR2,
CBX5, LOXL1, SLC16A6, TGFBR3, SMTN, IPO9, TIMELESS, COL4A5, INTS3, NBPF10, CBX6, XYLT1, MACROD1, ABL1, TUBGCP3, PKD1P1, THOC2, HMG20B, SNX1, NUP107, GPSM2, C2CD5, FAM168B, NEAT1, RACGAP1,
NFAT5, MPRIP, PDPK1, HNRNPR, INPPL1, TNS3, PLEKHA5, CDK5RAP3, MICALL2, ANPEP, RUFY1, TGM2, TBX3, LAMB1, VEGFA, UBE2S, NUMA1, DROSHA, PRRC2A, CLASP1, BLTP1, JAG2, SRSF11, NAA40, CBS,
LMNA, HNRNPA2B1, HERC2, TDO2, ZMIZ1, PFKL, PKD1, ERBB2, SMARCC2, TNKS, ENTPD4, SLCO4A1, CP, S100A4, SLC4A2, TSPAN4, PLPP3, DLX5, RBM10, RERE, TLE1, AMIGO2, GTSE1, SLTM

Set: MAF
v-maf avian musculoaponeurotic fibrosarcoma oncogene homolog. The protein encoded by this gene is a DNA-binding, leucine zipper-containing transcription factor that acts as a homodimer or as a heterodimer. Depending on the binding site and binding partner, the encoded protein can be a transcriptional activator or repressor. This protein plays a role in the regulation of several cellular processes, including embryonic lens fiber cell development, increased T-cell susceptibility to apoptosis, and chondrocyte terminal differentiation. Defects in this gene are a cause of juvenile-onset pulverulent cataract as well as congenital cerulean cataract 4 (CCA4). Two transcript variants encoding different isoforms have been found for this gene. [provided by RefSeq, Jan 2010] (NCBI Entrez Gene Database, 4094)
Link: https://ncbi.nlm.nih.gov/gene/4094
